Gene list: CPC006 MCF7 6H-compound 10-10.0
Species: Homo sapiens
Database: Enrichr library LINCS L1000 Chem Pert
Set type: genes differentially expressed after treatment with a drug or compound
Resource: https://clue.io/

Up-regulated or higher (24):
BCKDHB, CYP2W1, CLASP2, ADSL, MYCBP, CD3E, KIAA0485, LLPH, ADH5, AMDHD2, MRM2, APC2, ARL4C, ASS1, KAT8, TAF7L, FRS2, CLCNKB, ELP4, TLCD3A, ASCL1, ESR1, BNIP3, ASAH1

Down-regulated or lower (21):
ABCE1, ACSBG1, ARHGDIA, ARID3B, ASGR1, CAPNS1, CCDC33, CCDC40, CNOT3, CNOT8, DMAC2L, HOXA10, IFI44L, IFT81, INHBE, KCNJ12, MYOZ1, OSGIN1, PREPL, TRIB1, TUBB6
